Organism: Homo sapiens
Source: Harmonizome dataset CMAP Signatures of Differentially Expressed Genes for Small Molecules
Set type: small molecule perturbation
Association: gene-small molecule associations by differential expression of gene following small molecule perturbation
Measurement: gene expression by microarray

Increased expression (100):
- ABCC3 (ATP binding cassette subfamily C member 3)
- AKR1C1 (aldo-keto reductase family 1 member C1)
- AKR1C2 (aldo-keto reductase family 1 member C2)
- AKR1C3 (aldo-keto reductase family 1 member C3)
- AKR1C4 (aldo-keto reductase family 1 member C4)
- ALDH1A3 (aldehyde dehydrogenase 1 family member A3)
- AOX1 (aldehyde oxidase 1)
- APBA2 (amyloid beta precursor protein binding family A member 2)
- ASTN1 (astrotactin 1)
- BCL3 (BCL3 transcription coactivator)
- BDKRB2 (bradykinin receptor B2)
- BFSP1 (beaded filament structural protein 1)
- BTF3P11 (basic transcription factor 3 pseudogene 11)
- BTG2 (BTG anti-proliferation factor 2)
- CAMK4 (calcium/calmodulin dependent protein kinase IV)
- CBL (Cbl proto-oncogene)
- CCL13 (C-C motif chemokine ligand 13)
- CDH5 (cadherin 5)
- CDK13 (cyclin dependent kinase 13)
- CDKAL1 (CDKAL1 threonylcarbamoyladenosine tRNA methylthiotransferase)
- CGA (glycoprotein hormones, alpha polypeptide)
- CHAT (choline O-acetyltransferase)
- CHRNE (cholinergic receptor nicotinic epsilon subunit)
- CLMN (calmin)
- CRISPLD2 (cysteine rich secretory protein LCCL domain containing 2)
- CXCL8 (C-X-C motif chemokine ligand 8)
- CYP26A1 (cytochrome P450 family 26 subfamily A member 1)
- CYP26B1 (cytochrome P450 family 26 subfamily B member 1)
- DDX51 (DEAD-box helicase 51)
- DHRS3 (dehydrogenase/reductase 3)
- DLX2 (distal-less homeobox 2)
- DLX4 (distal-less homeobox 4)
- DMRT1 (doublesex and mab-3 related transcription factor 1)
- DNAI2 (dynein axonemal intermediate chain 2)
- DUSP4 (dual specificity phosphatase 4)
- DYNC2H1 (dynein cytoplasmic 2 heavy chain 1)
- ELF3 (E74 like ETS transcription factor 3)
- EPAS1 (endothelial PAS domain protein 1)
- EPB41L1 (erythrocyte membrane protein band 4.1 like 1)
- FAM174B (family with sequence similarity 174 member B)
- FAM30A (family with sequence similarity 30 member A)
- FBXW10B (F-box and WD repeat domain containing 10B)
- FH (fumarate hydratase)
- GABBR2 (gamma-aminobutyric acid type B receptor subunit 2)
- GABRB2 (gamma-aminobutyric acid type A receptor subunit beta2)
- GAP43 (growth associated protein 43)
- GDPD5 (glycerophosphodiester phosphodiesterase domain containing 5)
- GRPR (gastrin releasing peptide receptor)
- H3C3 (H3 clustered histone 3)
- HDAC7 (histone deacetylase 7)
- HLA-DPA1 (major histocompatibility complex, class II, DP alpha 1)
- HMOX1 (heme oxygenase 1)
- HOXA1 (homeobox A1)
- HOXA4 (homeobox A4)
- HOXA5 (homeobox A5)
- HTR6 (5-hydroxytryptamine receptor 6)
- ID1 (inhibitor of DNA binding 1)
- IGHA1 (immunoglobulin heavy constant alpha 1)
- IGLV1-44 (immunoglobulin lambda variable 1-44)
- ITPR1 (inositol 1,4,5-trisphosphate receptor type 1)
- KCNE4 (potassium voltage-gated channel subfamily E regulatory subunit 4)
- KLHL3 (kelch like family member 3)
- LAMA3 (laminin subunit alpha 3)
- MAP3K1 (mitogen-activated protein kinase kinase kinase 1)
- MUC6 (mucin 6, oligomeric mucus/gel-forming (gene/pseudogene))
- OGT (O-linked N-acetylglucosamine (GlcNAc) transferase)
- OSGIN1 (oxidative stress induced growth inhibitor 1)
- PFKFB3 (6-phosphofructo-2-kinase/fructose-2,6-biphosphatase 3)
- PLCB1 (phospholipase C beta 1)
- PMS2P3 (PMS1 homolog 2, mismatch repair system component pseudogene 3)
- PRB3 (proline rich protein BstNI subfamily 3)
- PRMT2IP (PRMT2 interacting protein)
- PTGES (prostaglandin E synthase)
- PTGS1 (prostaglandin-endoperoxide synthase 1)
- RAP1GAP (RAP1 GTPase activating protein)
- RBFOX1 (RNA binding fox-1 homolog 1)
- RECQL5 (RecQ like helicase 5)
- SCNN1A (sodium channel epithelial 1 subunit alpha)
- SELL (selectin L)
- SEMA3B (semaphorin 3B)
- SHANK2 (SH3 and multiple ankyrin repeat domains 2)
- SLC22A4 (solute carrier family 22 member 4)
- SLC7A11 (solute carrier family 7 member 11)
- SOX9 (SRY-box transcription factor 9)
- SPTBN2 (spectrin beta, non-erythrocytic 2)
- ST3GAL4 (ST3 beta-galactoside alpha-2,3-sialyltransferase 4)
- STK17A (serine/threonine kinase 17a)
- STRN (striatin)
- TDRD12 (tudor domain containing 12)
- TGFBI (transforming growth factor beta induced)
- TMPRSS2 (transmembrane serine protease 2)
- TMPRSS4 (transmembrane serine protease 4)
- TNFAIP2 (TNF alpha induced protein 2)
- TRIO (trio Rho guanine nucleotide exchange factor)
- TSC22D3 (TSC22 domain family member 3)
- TSKU (tsukushi, small leucine rich proteoglycan)
- VPS9D1 (VPS9 domain containing 1)
- WNT8B (Wnt family member 8B)
- ZNF682 (zinc finger protein 682)
- ZNF710 (zinc finger protein 710)

Decreased expression (97):
- ACSF2 (acyl-CoA synthetase family member 2)
- AFAP1 (actin filament associated protein 1)
- AFF4 (ALF transcription elongation factor 4)
- AKAP12 (A-kinase anchoring protein 12)
- ALOX5AP (arachidonate 5-lipoxygenase activating protein)
- ANXA1 (annexin A1)
- ARRB2 (arrestin beta 2)
- ATAD5 (ATPase family AAA domain containing 5)
- B3GALT4 (beta-1,3-galactosyltransferase 4)
- B3GNT2 (UDP-GlcNAc:betaGal beta-1,3-N-acetylglucosaminyltransferase 2)
- BMP4 (bone morphogenetic protein 4)
- BRINP3 (BMP/retinoic acid inducible neural specific 3)
- CCDC69 (coiled-coil domain containing 69)
- CCNE1 (cyclin E1)
- CEP97 (centrosomal protein 97)
- CHST8 (carbohydrate sulfotransferase 8)
- CISH (cytokine inducible SH2 containing protein)
- COL4A5 (collagen type IV alpha 5 chain)
- CST6 (cystatin E/M)
- CWF19L1 (CWF19 like cell cycle control factor 1)
- CYP1A1 (cytochrome P450 family 1 subfamily A member 1)
- DKK1 (dickkopf Wnt signaling pathway inhibitor 1)
- DMTN (dematin actin binding protein)
- DNAL4 (dynein axonemal light chain 4)
- DNMT3A (DNA methyltransferase 3 alpha)
- DYRK3 (dual specificity tyrosine phosphorylation regulated kinase 3)
- EGR3 (early growth response 3)
- EIF5A2 (eukaryotic translation initiation factor 5A2)
- FLJ22184
- FZD4 (frizzled class receptor 4)
- GBP2 (guanylate binding protein 2)
- GHR (growth hormone receptor)
- GLCE (glucuronic acid epimerase)
- GLI3 (GLI family zinc finger 3)
- GPRC5C (G protein-coupled receptor class C group 5 member C)
- H2AC16 (H2A clustered histone 16)
- H2AJ (H2A.J histone)
- HIRA (histone cell cycle regulator)
- HOXC5 (homeobox C5)
- ID3 (inhibitor of DNA binding 3)
- IDI2-AS1 (IDI2 antisense RNA 1)
- INCENP (inner centromere protein)
- KBTBD11 (kelch repeat and BTB domain containing 11)
- KCNS1 (potassium voltage-gated channel modifier subfamily S member 1)
- KCTD7 (potassium channel tetramerization domain containing 7)
- KDM5C (lysine demethylase 5C)
- KDM8 (lysine demethylase 8 (putative))
- KIF13A (kinesin family member 13A)
- LDHB (lactate dehydrogenase B)
- LOC100287590
- LYPD3 (LY6/PLAUR domain containing 3)
- LYZ (lysozyme)
- MAFB (MAF bZIP transcription factor B)
- MISP (mitotic spindle positioning)
- MMP9 (matrix metallopeptidase 9)
- MPO (myeloperoxidase)
- NFE2L3 (NFE2 like bZIP transcription factor 3)
- NPY1R (neuropeptide Y receptor Y1)
- NT5E (5'-nucleotidase ecto)
- NXN (nucleoredoxin)
- PAFAH1B2 (platelet activating factor acetylhydrolase 1b catalytic subunit 2)
- PLA2G15 (phospholipase A2 group XV)
- POLL (DNA polymerase lambda)
- PPP1R3C (protein phosphatase 1 regulatory subunit 3C)
- RAB3A (RAB3A, member RAS oncogene family)
- RAC3 (Rac family small GTPase 3)
- RAPGEFL1 (Rap guanine nucleotide exchange factor like 1)
- RIGI (RNA sensor RIG-I)
- RNF126P1 (ring finger protein 126 pseudogene 1)
- SALL2 (spalt like transcription factor 2)
- SCGB2A2 (secretoglobin family 2A member 2)
- SCML2 (Scm polycomb group protein like 2)
- SDC3 (syndecan 3)
- SKA1 (spindle and kinetochore associated complex subunit 1)
- SLC68A1 (solute carrier family 68 member 1)
- SLC6A14 (solute carrier family 6 member 14)
- SMAD7 (SMAD family member 7)
- SOCS7 (suppressor of cytokine signaling 7)
- SRGN (serglycin)
- STAG3 (STAG3 cohesin complex component)
- STARD5 (StAR related lipid transfer domain containing 5)
- STBD1 (starch binding domain 1)
- TAOK1 (TAO kinase 1)
- TEAD3 (TEA domain transcription factor 3)
- TET3 (tet methylcytosine dioxygenase 3)
- TMEM120B (transmembrane protein 120B)
- TNS2 (tensin 2)
- TPST1 (tyrosylprotein sulfotransferase 1)
- TRAF5 (TNF receptor associated factor 5)
- TRIM5 (tripartite motif containing 5)
- TSPAN5 (tetraspanin 5)
- WDR76 (WD repeat domain 76)
- ZFHX3 (zinc finger homeobox 3)
- ZNF35 (zinc finger protein 35)
- ZNF350 (zinc finger protein 350)
- ZNF675 (zinc finger protein 675)
- ZNF816 (zinc finger protein 816)

Set: tretinoin-3165
